# FGFR4 knockdown 96h HT29

Organism: Homo sapiens
Source: Enrichr library L1000 Kinase and GPCR Perturbations
Set type: genes differentially expressed after knockdown, knockout, mutation or overexpression of the named gene
Resource: https://clue.io/

Up-regulated or higher (300):
ABCC9, ABCG4, ACOXL, ACRV1, ACTG1, ADAM18, ADAM3A, ADRA1D, ADRB1, AGFG2, AGRP, ALKBH4, ANKRD40CL, AOC2, APAF1, ASCL2, ASMT, ATG4B, AURKA, B3GALT1, BCL2L10, BFSP2, BOK, BPY2, BRD7P3,
BRF1, BRSK2, BUD31, C14ORF56, C22orf31, C2CD2, C5AR2, CAMK4, CAMKK2, CASP2, CASP5, CATSPERG, CCDC134, CCDC40, CCDC70, CCDC87, CCT8L2, CD40LG, CDH20, CDK13, CDKN2A-AS1, CDKN2D, CHRNA6, CHRNB3, CHRNE,
CHRNG, CLDN11, COL19A1, COQ8B, CRHR1, CSNK1G1, CT62, CYP2A7P1, CYP2R1, CYTH1, DCAKD, DDR1-DT, DKFZP434A062, DLGAP1, DMP1, DOCK5, DRD2, DRD3, DRD4, DSPP, EFNA2, ELOA2, EPHB2, ERICH1, FAM182B,
FAM215A, FBXL18, FBXO24, FCGR1A, FGF8, FLJ11292, FOXC2, FOXD2, FOXD3, FOXL1, GFRA2, GIPR, GJC2, GLRA1, GNAT1, GOLGA2P5, GOLGA6A, GOSR2, GPR25, GPR75, GPX5, GRIN2C, GRM1, GRTP1, GUCY2C,
GVINP1, H2AC4, H2BC3, H3C6, H4C13, H4C7, HDGFL3, HES2, HEXA-AS1, HFE, HKDC1, HLA-DOA, HNF1A, HOXB8, HOXD9, IFNA2, IFNA6, IL5, INPP1, INPP4B, INPP5K, INSL6, ITFG2, IZUMO4, JAK3,
KAZALD1, KCNA2, KCNAB3, KCNH1, KCNK7, KCNQ3, KDM4B, KHDRBS1, KIAA0087, KIF25, KIF5A, KIR3DX1, KLF17P1, KLHL1, KLK14, KMT2D, KRT19P2, KRT35, KRT84, KSR1, L3MBTL1, LDHAL6B, LEP, LINC00328, LMTK2,
LOC100287483, LOC100506571, LOC100507164, LOC220077, LOC646934, LOC647070, LOC729164, LY6G6E, MAMLD1, MAP2K7, MAPK11, MAPK4, MATN4, MCF2, MED18, MIP, MPIG6B, MTMR10, MTNR1A, MTNR1B, MTSS2, MYEF2, MYLK, MYO7A, NBR2,
NCLN, NCOR2, NECTIN1, NEU2, NEU3, NEURL1, NKX2-8, NOL12, NOP14-AS1, NOS2, NOVA2, NPC1, NUDT7, OMP, OPRD1, OR3A1, OR51E2, OR7C1, OR7C2, PAFAH2, PAK1, PARD6B, PAX3, PBOV1, PCDHA5,
PDCD6, PDIA2, PDX1, PGP, PHAF1, PHF24, PIN1P1, PIWIL1, PLEKHH3, PLSCR3, POLD4, POLR2A, POU3F4, PPEF2, PPIEL, PPP1R37, PPP4R4, PRKCE, PRM2, PSORS1C1, PVT1, RAD52, RAI1, RBMXL2, RECQL5,
RFPL1, RFX1, RGS12, RGSL1, RPL39L, RPL7, RPS27A, RPS2P45, RREB1, RTEL1, RXFP3, SACK1E, SCAND2P, SEMA7A, SH2D3C, SHH, SIGLEC8, SLC12A4, SLC24A1, SLC24A2, SLC25A42, SLC45A2, SLC49A3, SLC6A7, SND1,
SNRPC, SNTB2, SOX1, SOX14, SPATA31C2, SPHK2, SSTR1, ST3GAL4, SYT12, TAOK2, TBL1Y, TBX10, TCL6, TCTN1, TEX41, TLL2, TMEM238L, TMEM59L, TNFRSF13B, TNFRSF8, TNNI3K, TNP1, TNP2, TRAF2, TRBC2,
TRIM17, TRIO, TRMT61A, TRPC2, TRPC7, TRPM8, TSSK1B, TTC22, TTC38, UBC, UNC93A, USP27X, VPS53, VSX1, VWA7, XYLB, ZMIZ2, ZNF280B, ZNF446, ZNF460, ZNF549, ZNF79, ZPR1P1, ZSCAN2, ZZEF1

Down-regulated or lower (300):
DNAH6, TBC1D30, ECH1, MED16, CYP2A13, TEX15, HAO1, TARBP1, IFNA14, PDS5A, CA5B, ROBO3, UBA3, RPS29, CBX5, STRN, RPGRIP1, RPLP0, FLT4, RYK, RAD54L2, DNPEP, TIMELESS, TFAM, RPS16,
PCDHB8, SSBP2, TAT, GNA11, RPS12, NENF, DNAI4, APPBP2, CTIF, ZBTB5, MSTN, EML3, SDHB, RPL7A, TRAF6, ZNF473, PRPF31, ABCB11, SCAPER, MPP2, RPL12, CAT, NAGA, RPS10, ESS2,
TAAR3P, OTC, GCFC2, CYP2B6, RPL32, ZMYM4, CTCF, TTC21B, MED14, MVB12B, NPAT, GNAO1, F9, CPN2, RRP1B, RIF1, VDR, LOC145678, ARHGEF10L, SCCPDH, ADH6, SERPINA10, IAPP, HDAC3, CUL5,
KRTAP5-9, ELMO2, S100A6, FANCC, SPART, VPS13C, PRIM1, CACTIN, IMMT, CHRNA1, ALDH1B1, TCERG1, SLC38A4, RSU1, GUCY1A2, AKAP6, MBL2, TMEM109, PPFIA3, AGK, CCL16, NEIL3, KIF24, EFNA5, SLC22A2,
DRC3, QRICH1, PARP1, ERBB2, LPA, F11, RPLP1, RPGRIP1L, MSH6, C1orf159, RPL9, HS3ST3B1, SLC10A1, CFAP74, EXOC6B, ADCY10, ACKR5, ABRAXAS2, ARL3, HMGB1, DCLRE1B, TTPA, PAFAH1B3, YTHDC2, ARHGEF12,
THAP11, ACVR1B, MAN1A2, SNX27, SIM1, PROC, CEP135, PLEKHM2, RPS6, EIF5, EEF1A1, NUP133, RPL27, ZMYM3, MECP2, MAK16, ATP7B, CC2D2B, BCS1L, CCL23, FCHSD2, EXD2, MFN2, LATS1, CACNG5,
SREBF2, OR1D2, RRH, LZTR1, LRCH3, DSCC1, GTPBP8, ERAP1, SLC6A5, STX2, PARD6A, CLASP2, UGT2B15, RABL3, GYS2, OTOR, GML, DPF1, KIAA0586, SYNGR1, DLEC1, RPL23A, SLC17A2, FMR1, ADNP2,
RFX3, USH2A, TBC1D2B, SBSPON, SMAD4, CTRC, WASHC5, ARMCX4, PCDHB1, RPS27, LECT2, H2BC13, TBC1D12, RPS13, GNAT3, ASCL3, NUP54, TTLL1, CX3CL1, NEMP1, CAND1, ABCE1, GNAS, CD58, SLC25A30,
TNN, C10orf95, HOXA2, RPL19, DIMT1, COLQ, GDAP2, SCAMP1, LOC257152, MASP2, FASTKD2, MTMR1, MIEF1, MAIP1, ARMH3, C8A, TPT1, ASB8, ZBTB39, N4BP2L1, GRN, USP15, NUP107, MYOD1, PKNOX2,
SPEF1, CDK1, EPB41L4A-DT, RUBCN, TUBGCP3, SPEG, PRKAA2, RPS23, TTC31, SLC22A1, NEK1, ATP5MC2, SLC6A16, RPS19, MKRN3, NDUFA6, NPHP1, PHF2, VAX2, HRH4, TTC28, SEC14L3, MEGF6, TASOR, FBXO21,
RPL13A, ENTREP2, SLC20A2, S100A13, CRYGB, IFNAR2, CEP104, CYP3A43, RGS3, RPS7, CCDC121, CNGA1, CERNA1, CROCCP3, GCM1, PCBD1, RPS20, RPS18, SAMD4A, BNIP1, TECTA, ZFP36, PYGO1, GLI2, GRIN2B,
FLJ20712, CEP57, SPP2, ITSN1, LIMS2, APOF, SHBG, SNX2, RPS4X, ACTR5, SCP2, GBA3, MASP1, IL5RA, SH3PXD2A, PITPNB, PON1, PRDM2, ANO2, HOXA5, BDH1, MMP16, PHEX, ZBTB40, RPL34
